Gene list: CRCGN015_MCF10A.WT.HP_24H:K15
Species: Homo sapiens
Database: Harmonizome dataset Carcinogenome Chemical Perturbation Carcinogenicity Signatures
Description: aspirin 11.03 um perturbation at 24 h in MCF10A.WT.HP (Carcinogenome)
Set type: small molecule perturbation
Association: gene-small molecule perturbation associations by differential expression of gene following small molecule perturbation
Measurement: gene expression by L1000 assay

Increased expression (102):
- PPARG (peroxisome proliferator activated receptor gamma)
- STIMATE (STIM activating enhancer)
- E2F2 (E2F transcription factor 2)
- ADO (2-aminoethanethiol dioxygenase)
- ZNF586 (zinc finger protein 586)
- SPAG4 (sperm associated antigen 4)
- UBQLN2 (ubiquilin 2)
- AGR2 (anterior gradient 2, protein disulphide isomerase family member)
- GPER1 (G protein-coupled estrogen receptor 1)
- COMP (cartilage oligomeric matrix protein)
- ZNF134 (zinc finger protein 134)
- ZNF211 (zinc finger protein 211)
- DENND2D (DENN domain containing 2D)
- CCL2 (C-C motif chemokine ligand 2)
- TRIM6-TRIM34 (TRIM6-TRIM34 readthrough)
- CCDC88C (coiled-coil and HOOK domain protein 88C)
- MICALL1 (MICAL like 1)
- NRBF2 (nuclear receptor binding factor 2)
- ZNF551 (zinc finger protein 551)
- CNRIP1 (cannabinoid receptor interacting protein 1)
- GSTZ1 (glutathione S-transferase zeta 1)
- ZNF587B (zinc finger protein 587B)
- GLP2R (glucagon like peptide 2 receptor)
- CGRRF1 (cell growth regulator with ring finger domain 1)
- GRIN2D (glutamate ionotropic receptor NMDA type subunit 2D)
- KCNE1 (potassium voltage-gated channel subfamily E regulatory subunit 1)
- ZNF813 (zinc finger protein 813)
- KCNA3 (potassium voltage-gated channel subfamily A member 3)
- FPGS (folylpolyglutamate synthase)
- CCR2 (C-C motif chemokine receptor 2)
- CASP10 (caspase 10)
- DCHS2 (dachsous cadherin-related 2)
- TRPM2 (transient receptor potential cation channel subfamily M member 2)
- ZNF419 (zinc finger protein 419)
- PFKFB4 (6-phosphofructo-2-kinase/fructose-2,6-biphosphatase 4)
- OR1D4 (olfactory receptor family 1 subfamily D member 4)
- CLNS1A (chloride nucleotide-sensitive channel 1A)
- DHRS4 (dehydrogenase/reductase 4)
- LILRA5 (leukocyte immunoglobulin like receptor A5)
- TRPM8 (transient receptor potential cation channel subfamily M member 8)
- BCL2L10 (BCL2 like 10)
- NYNRIN (NYN domain and retroviral integrase containing)
- LIM2 (lens intrinsic membrane protein 2)
- CARHSP1 (calcium regulated heat stable protein 1)
- ALG8 (ALG8 alpha-1,3-glucosyltransferase)
- GRN (granulin precursor)
- PADI4 (peptidyl arginine deiminase 4)
- ATXN7L1 (ataxin 7 like 1)
- TSPAN8 (tetraspanin 8)
- TNFRSF4 (TNF receptor superfamily member 4)
- ZNF606 (zinc finger protein 606)
- FLNB (filamin B)
- MMP1 (matrix metallopeptidase 1)
- FGF16 (fibroblast growth factor 16)
- SMPDL3B (sphingomyelin phosphodiesterase acid like 3B)
- PKN1 (protein kinase N1)
- UBE2D1 (ubiquitin conjugating enzyme E2 D1)
- CATSPERG (catsper channel auxiliary subunit gamma)
- SEMA4D (semaphorin 4D)
- ZNF761 (zinc finger protein 761)
- GRAP2 (GRB2 related adaptor protein 2)
- POMZP3 (POM121 and ZP3 fusion)
- SRD5A3 (steroid 5 alpha-reductase 3)
- ZNF329 (zinc finger protein 329)
- CHRNB1 (cholinergic receptor nicotinic beta 1 subunit)
- ZNF671 (zinc finger protein 671)
- OBP2A (odorant binding protein 2A)
- PILRA (paired immunoglobin like type 2 receptor alpha)
- CD1D (CD1d molecule)
- PDLIM1 (PDZ and LIM domain 1)
- CD101 (CD101 molecule)
- IL12A (interleukin 12A)
- ZNF518A (zinc finger protein 518A)
- CFP (complement factor properdin)
- ZNF276 (zinc finger protein 276)
- ACTL7A (actin like 7A)
- DOK3 (docking protein 3)
- AQP6 (aquaporin 6)
- RAB3D (RAB3D, member RAS oncogene family)
- PHKG1 (phosphorylase kinase catalytic subunit gamma 1)
- MELTF (melanotransferrin)
- SSX5 (SSX family member 5)
- GMPPB (GDP-mannose pyrophosphorylase B)
- WNT1 (Wnt family member 1)
- PLEKHH3 (pleckstrin homology, MyTH4 and FERM domain containing H3)
- TBXT (T-box transcription factor T)
- TEX28 (testis expressed 28)
- APOL6 (apolipoprotein L6)
- FAM110D (family with sequence similarity 110 member D)
- MLH3 (mutL homolog 3)
- ZNF197 (zinc finger protein 197)
- RXFP3 (relaxin family peptide receptor 3)
- LONRF3 (LON peptidase N-terminal domain and ring finger 3)
- LYPD1 (LY6/PLAUR domain containing 1)
- AAMDC (adipogenesis associated Mth938 domain containing)
- LOC128966597 (MAL-like protein)
- TMEM144 (transmembrane protein 144)
- SLC22A11 (solute carrier family 22 member 11)
- SSTR1 (somatostatin receptor 1)
- NUDT13 (nudix hydrolase 13)
- CLEC4A (C-type lectin domain family 4 member A)
- KLHL35 (kelch like family member 35)

Decreased expression (17):
- PRPF4 (pre-mRNA splicing tri-snRNP complex factor PRPF4)
- MTERF3 (mitochondrial transcription termination factor 3)
- PRCP (prolylcarboxypeptidase)
- RGS2 (regulator of G protein signaling 2)
- STAP2 (signal transducing adaptor family member 2)
- FOXK2 (forkhead box K2)
- USP24 (ubiquitin specific peptidase 24)
- BSPRY (B-box and SPRY domain containing)
- XRCC1 (X-ray repair cross complementing 1)
- CDK5RAP2 (CDK5 regulatory subunit associated protein 2)
- TENT4A (terminal nucleotidyltransferase 4A)
- PFN2 (profilin 2)
- TRAP1 (TNF receptor associated protein 1)
- GPN3 (GPN-loop GTPase 3)
- TWIST1 (twist family bHLH transcription factor 1)
- AP1B1 (adaptor related protein complex 1 subunit beta 1)
- ETS1 (ETS proto-oncogene 1, transcription factor)
